Organism: Homo sapiens
Source: Enrichr library RNAseq Automatic GEO Signatures Human
Set type: genes differentially expressed between conditions of a GEO RNA-seq study

Up-regulated or higher (250):
NPIPB11, TMOD3, L3MBTL3, SECISBP2L, CPM, REL, PLEKHA5, LITAF, COX7B, BICD1, PACRGL, LRRC2, TMEM212, XAF1, NFIA, CDC27P1, SRSF10, ATL1, NUPR1, CEP57L1, NOPCHAP1, SHTN1, CCDC169, TMEM106B, NLRP14,
PLOD2, NDP, SRGAP1, HMGN2, DMGDH, CCL4L2, NAA25, MARK2P17, CCL3L3, VCF2, SOAT1, ALDH6A1, OR7E16P, DCPH1, RP11-1070B7.1, TBC1D3JP, CDH19, ALDH7A1, TAC4, CDKAL1, PAK1IP1, STARD4, TCF4, BROX, RP11-749H20.3,
FAM120C, G2E3, AKAP9, AC008914.1, MRPS31P5, LSAMP, RIC8B, CTSC, RNF217, FER, ZNF221, FAM9B, USP17L2, APPBP2, SLC24A2, FKBP14, FYTTD1, GATAD1, EYA3, TMEM168, UBR1, SCD5, ZNF440, LINC02898, LST1,
MIGA1, RP11-526A4.1, TJP1, EMSY, CP, PCCA, UGGT2, PHACTR4, NUDT13, CDC73, NAV3, DDHD1, HMGA2, AP1S3, DMD, FGF14, SLC38A6, EFCAB5, PDE4D, ST8SIA4, DNAL1, MICB, BCL7A, ZNF836, PPIAL4G,
HLA-V, DPPA4, NAPB, RNFT2, GREM1, OSBPL3, LMO3, ADAM32, SRD5A1, SLITRK5, SCGB3A2, HERC2P3, METTL5, CAMKMT, GLRX, SLC22A15, SDHA, IRAK1BP1, IFI16, CSRNP3, KLRK1, PRDM5, MMS22L, VMA21, DGKA,
KLHL9, ZNF850, KDELR1, PRR9, NSRP1, MAP9, ASB4, ALDH1L2, ZRANB3, RPL7P41, ZNG1F, PCNX2, ACBD7, ARHGAP15, RPAP2, THUMPD1, ROCK1, TEX9, GOLGA6L5P, ZNF117, AAMDC, GCNA, NECTIN4-AS1, CXADRP2, GBP4,
ZNF254, MSRA, FRK, PAK2, TCAF2, DDX50P1, NVL, HSD17B7, RP11-231C14.4, XIAP, KRR1, PDE12, ZNF37A, MIPOL1, TSPAN31, CD163, LCLAT1, NDST3, POTEC, SPARCL1, ASAH2B, FAM111B, KCNJ15, MYH15, NPEPPS,
ZNF766, GPR151, RP11-428O23.1, PTRH2, KCNV1, UBE2D3, MPHOSPH8, WDR31, INTU, ZNF519, ETV5, MOB4, VAV3, HTN1, MYLK3, MAP4K4, RCN2, ERCC4, MYCBP2, MEGF10, NRN1, TMSB15B, TMEM182, ATP9B, ACKR2,
NDNF, MUC3A, ERRFI1, PDE10A, AGO2, RBMS3, UBE2F-SCLY, NXPE1, CHURC1, CMBL, SLC10A7, NKAP, AGPS, FAM221A, CIBAR2, ATP5PF, SLC4A5, SEPTIN14, ATM, FAM91A3P, OMA1, CHAF1B, FCRL2, ZNF564, PSTPIP2,
PPFIA1, KANSL1L, PDE1A, SLC9B1, HYCC2, DOCK4, FRRS1L, NICN1, ID2, DNAJC10, MYO5A, SPA17, SCNM1, EFHC1, CH17-258A22.4, CHMP1B2P, RBM47, MGAT4C, PTPRQ, RP11-44F14.1, LRRC37A7P, FBXO22, VPS13A, FLT1, TOR1AIP2

Down-regulated or lower (250):
BAIAP3 PRR12 ESAM CDH23 GLI2 PPAN-P2RY11 BAHCC1 C1R MT-CO3 DNAI2 ECEL1 FAM178B TBL3 POC1A MIB2 CIMAP1C CUEDC1 PTCH2 SEMA6B FOXR1 CRHR1 ITIH1 RP11-432M8.5 ISG20 SLC30A2
NRXN2 NFAM1 MT-ATP8 PKN3 SHISA7 PLXNB2 ATP2A3 ADGRL1 CLIC1 GFER LAMA5 GTF2IP13 CPT1B CACNA1S CCDC106 MTATP6P1 FERMT3 MT-ND4L FLG GLYCTK WDR1 LLGL1 ALOXE3 AP000347.4 COL7A1
ZBTB7B FGD2 RPS3 SPARC SLC12A3 SIAE RXRA RPS11 TKT TYK2 CCDC116 RPL13A RYR1 AQP7P4 MAP2K3 HBB CDC42BPG OGDH CACNA2D4 SPTBN5 CRYBA2 RAC2 ESPN LONP1 PF4V1
MT-ND2 PADI3 DNAH1 RPL7A ADAMTS2 MPL CLCN2 TENT5C TLN1 CRYBG2 PABPC1 UBE2O FCN1 P2RX3 RRP9 FER1L5 LCP1 FCSK CYP2W1 SLC13A2 CDKN1A MYH9 CORO1A ZFHX3 KCNH3
CICP23 CDPF1 CALM3 PPM1J DUX4L21 TBX1 COL11A2 NT5DC4 NR4A1 GPX1 ADIPOR1 NELFB BCAN EEIG1 DMTN CARMIL3 NCKIPSD SBF1 RP11-1023L17.2 CASKIN1 PPP2R5B NDST1 BMP8A LOC102724560 SIX5
CH507-210P18.3 RPS3A KMT2B MYL6 STUM SRCIN1 RAP1GAP2 TMPPE TGM1 ADAMTS7P1 GPT DLEC1 NPIPB3 DNM1 EEF2 HBA1 ATXN7L3 PTPRF PGLYRP2 ZNF740 XAB2 MLLT3 SLC26A1 MT-CYB AP000769.1
NRG2 ZNF646 BAD PRSS30P CUX2 RP11-598D12.4 IGHGP CAMTA2 MT-CO1 USP2 MT-ND5 DHX34 PLCB3 NOL4L FDXR SPNS2 ARHGAP30 FXYD3 SLC6A18 MT-ND6 ARF1 FAM90A24 COPG1 DCHS1 PITPNM1
RP11-104C4.2 TBC1D26 SCRIB MT-CO2 MYRF GRK2 DDX11L10 MT-ATP6 RP11-250H24.2 HYOU1 ACAP3 H2AC6 MSLN AP1B1 UROC1 CAVIN2 RPS12 CCDC154 PKMYT1 BNIP3L RP11-763B22.7 AC018755.18 OGFR SARDH MEGF8
BLTP3A HMCN2 CBFA2T3 ZFTRAF1 MGLL TMC8 CT476828.20 SLC5A6 PXN SSPOP SCYL1 ZNF354B MT-ND1 CFB FAM27E3 WDR74 PEX6 FTL RHBDF2 MT-ND4 GPSM1 SSH3 DSCAML1 ASIC4 PRSS36
ABCA3 DYSF MT-ND3 HBA2 PCYT2 DBNL PTPN23 CLEC18C SEPTIN9 RP11-723O4.6 ADISSP SH3BP1 MTND1P23 GSE1 THOC6 AC136616.1 F7 PPP1R1B LAMTOR1 TRPV2 ERCC2 KRABD3 FBF1 PPP6R1 STRN4

Set: Digital Hcv-Related Hepatic Fibrosis GSE154055 1
Study: GSE154055
